# ABL2 knockdown 96h HT29

Organism: Homo sapiens
Source: Enrichr library L1000 Kinase and GPCR Perturbations
Set type: genes differentially expressed after knockdown, knockout, mutation or overexpression of the named gene
Resource: https://clue.io/

Up-regulated or higher (300):
AKAP8L, OPN1SW, TNR, HERC2P3, PDE7B, SEMA4F, SCARB1, POU3F3, KCNJ14, RAI1, IL5, IGHG1, WIZ, CACNA1G, KCNC4, DDX49, DLGAP1, FHL2, STK38, CARD14, RAD21L1, MAST1, MTNR1B, PARP11, TAS2R7,
YJU2, GARNL3, ABCF2, NYX, SUPT7L, HCN2, EDRF1, TAS2R13, LLPH, PTPRJ, DAGLA, SSX5, TXNL4B, PPIL2, PI4KB, ZSCAN2, LDLR, SQSTM1, EXTL1, LZTS1, CACNA1B, TTC22, PRPS1L1, C3orf36, PRRX2,
PITX3, NPY4R, GAN, H4C4, RGR, TTLL3, H2AC17, VPS41, GGTLC2, HERC4, PFDN6, TAP2, NKX2-8, NKX2-5, DGCR2, VWA7, KIAA0509, NEUROD2, DELEC1, HEYL, GIPR, VPS53, CHEK2, PAPOLB, FDPS,
SOX14, CCR8, CDKN2A-AS1, OR10C1, DLX6, NGDN, LOC100507164, CYP2U1, TPRA1, TRAPPC10, DCUN1D2, ZFPL1, DYRK1A, KXD1, LIMK1, AKIRIN2-AS1, CHST10, CMKLR2, PPIAL4A, RSU1, MTOR, CAMK4, RECQL5, KDM4A, ZNF556,
MC1R, IGF2R, IKZF2, IFNA21, NPAS1, VIPR2, CGGBP1, DNM1, IL23A, GAGE1, EIF5A2, FGF6, OPRL1, ADAMTS20, SZRD1, CHD5, ARAF, NPPA, ZBTB17, FAM120C, BCL2, PQBP1, GRIK4, TTLL5, CDK5R1,
IBA57, LINC00474, FMNL1, MAPK8IP3, KCNQ4, ATXN2L, HOMER1, TIPARP, PLSCR2, TEX41, DCC, PPP4R3B, LY6G6E, BTRC, SOX1, FAM224A, ZNF157, H3-4, B3GNT3, URB1, NAA11, IL19, CRYGA, DRD4, KCNK7,
NSUN7, DDX31, LINC00837, LOC100130741, DDX3X, HOXA2, MEF2D, NR4A3, EMC1, OR2B2, PSPN, LCOR, NPC1, SAA3P, IGH, ADAM20, SYMPK, HMGCS1, DVL2, ASIC3, MYH7B, LINC01711, CABP5, SUV39H1, POU6F2,
FGF23, MFN1, GPR45, B9D2, HS3ST3B1, TRBV10-2, H2AC15, BRMS1, NOX3, ECSIT, KCNQ1DN, RCVRN, NRAS, KRT35, NHLH1, ZNF79, CCL2, PACC1, MYH13, IGLV6-57, STAP2, GJC2, TBX10, CEACAM3, TECTA,
RPL39L, GPATCH3, GP6, HROB, EIF4G2, MAPRE2, TBR1, GDAP1, RELB, KCNC2, FAM66D, PATZ1, HARS1, ULBP1, NRF1, MTHFD2, ADM2, DLGAP4, NDOR1, SSTR4, NR2C2, USH2A, KRTAP4-7, SMIM2, CNGB1,
LHX5, CRHR2, CHRNB3, NR2F6, RFPL3S, MGAT5, TACR3, MBD1, PRDM16, MRTFA, BUB1, ABCF1, MAGEL2, PGP, PBOV1, BAZ2A, TRAV8-3, TBKBP1, NCLN, TCP10L, GRIN1, CCT8, IFNA6, DKFZP434C153, PREPL,
AFF3, PLOD3, H2AC4, GPR25, MAP3K9, CFAP74, JAK3, HMGCR, IFNA10, NCR2, NOSIP, HS2ST1, MCF2, SLC26A1, GUCA1B, NEUROG3, ITPKC, FNDC8, HR44, LOC284244, LRRC3, DDR1-DT, MAPK4, FSTL4, LY9,
GPR3, KCTD15, MAST2, RARS2, LOC100093698, LPAR2, SYCE1L, QSER1, RUNX1, KIAA0087, PREX2, CDC25C, GJA9, ALOXE3, BFSP2, PES1, SNX29, KANSL3, ADAM5, NSDHL, NOL10, EIF4G3, IKZF1, ANKS1B, RASGRF1

Down-regulated or lower (300):
AAK1, ABCB11, ABCC9, ABCG5, ABHD6, ACADS, ACBD4, ACSM5, ADAM22, ADAMTSL4, ADCK2, ADGB, ADGRB3, ADORA1, ADRB3, AGO4, AHNAK, AKAP5, ALDH1L1, ALDOB, AMOT, ANGEL2, ANKEF1, AP3S2, ARF6,
ARHGAP1, ARHGEF26, ARL1, ATXN7L1, BBS9, BDH1, BTD, BTG4, CADM4, CALM1, CAMK2G, CARF, CASR, CBR4, CCDC86, CCDC87, CCL16, CCNA2, CDC42BPA, CDKL1, CEBPB, CENPS, CFAP43, CFLAR, CHRNB1,
CHST8, CNOT8, CSRP1, CYP3A4, CYP4A11, DAO, DBT, DCAF6, DDO, DELE1, DERA, DHRS12, DNAH9, DNAI1, DNAI2, DNPEP, DRC3, ECH1, EEF1A1, EEF1G, EEF2KMT, EFR3B, ELF2, EML3, ENOPH1,
EPCIP, EPHA1, EPM2A, EVI5, EZH2, FAM131B, FAM149B1, FAM174B, FANCI, FAXDC2, FH, FHL5, FMO4, FOLH1, FSHB, GAB1, GABRA6, GALR1, GH2, GLYAT, GNAO1, GNPDA1, GPR32, GPR85, GRHPR,
GRIA3, GRM1, GSTA3, H2AX, HAAO, HADH, HAGH, HCG4, HCG4B, HERC3, HSPA1A, HSPA1L, HSPA8, HSPB1, HTR1E, IARS2, ICA1, ID2B, IL9R, ILK, IMPACT, IQCH, IZUMO4, JAKMIP2, KCNA1,
KCNA10, KCNAB3, KCNK10, KHK, KIF25-AS1, KIF5C, KLHL35, KNOP1, KRAS, KRT19P2, KRT36, KRT8, KRT84, L2HGDH, LIN7A, LINC01558, LINC01587, LOC647070, LRRC23, LY6G5C, MAGEA8, MARCHF2, MC2R, MC3R, MCF2L-AS1,
MELK, METAP1, MIF, MMP24, MRPL19, MRPL57, MTTP, MZT2B, NAA40, NAGLU, NCKIPSD, NEK1, NELL1, NET1, NGRN, NIN, NKX6-1, NPHS1, NPHS2, NR1I3, NR6A1, NTRK3, NUBP2, NUDT13, NUDT7,
NUP85, OTUD4, PACRG, PAN2, PAOX, PARP2, PASK, PCBD1, PCBP2, PCGF2, PCNA, PEX1, PFKL, PHF20, PHKB, PIGV, PKDREJ, PLEKHG3, PMS2P4, PNP, POP4, PPARA, PPARD, PRAMEF11, PSIP1,
PSME1, PTGER3, PTK2, PYCR1, RAB3GAP2, RAP1GAP, RBBP9, RBL2, REV1, RGS6, RIBC2, RMND5B, RNF185, RNPEP, RPIA, RPL12, RPL13, RPL13A, RPL19, RPL23A, RPL27, RPL3, RPL30, RPL34, RPL9,
RPLP1, RPN1, RPS10, RPS12, RPS13, RPS15, RPS15A, RPS3A, RPS4X, RSPH14, SACM1L, SARDH, SEC14L3, SEC24B, SEC24D, SEPTIN4, SGCB, SHMT1, SIRT5, SLC22A13, SLC24A1, SLC25A10, SLC28A2, SLC34A1, SLC35A1,
SLC35F2, SLCO1A2, SNAPC3, SNTB2, SOX30, SPATA6, SPIDR, SRGAP3, SUCLG1, SUCLG2, SURF1, TAAR3P, TBX6, TCP11, TEP1, THTPA, TIMELESS, TJP1, TKFC, TMEM109, TOMM70, TOP3A, TOX4, TPT1, TPT1P8,
TRAPPC9, TRMT9B, TSGA10, TSNAXIP1, TTC21B, TTPA, TTTY14, UBE2D4, UNC13A, UNC45A, URI1, USP14, USP2, UTY, WSCD2, WWOX, YTHDF1, ZFY, ZHX3, ZIC4, ZKSCAN3, ZMYM6, ZNF391, ZNF460, ZNF688
